Gene list: pirenperone-4679
Species: Homo sapiens
Database: Harmonizome dataset CMAP Signatures of Differentially Expressed Genes for Small Molecules
Set type: small molecule perturbation
Association: gene-small molecule associations by differential expression of gene following small molecule perturbation
Measurement: gene expression by microarray

Increased expression (99):
NFX1, GOLGA2, SCNN1A, ATP2B4, SLC30A5, ZNF280B, LGALS8, GJA4, VEZT, ENTPD7, H2AC4, PFKFB4, CFHR4, PRDM2, TRMO, PCDHB3, TNFRSF25, ATP2B2, FBRS, GRIA3, CXCR4, KCNAB1, DGKA, RPS4Y1, PTGIS,
HGF, HEATR6, RPS14, HAL, IL15, TAOK1, ZFHX2, APOE, MNMIP1, LDLR, SPINK2, NOD1, HNRNPA3P1, TNNT3, CCDC28B, HTR7P1, CARD10, PAPPA2, CNNM4, VGLL3, ALDH1L1, FAM149B1, PIGQ, E2F4, COX6A2,
ZNF362, ZNF215, IL1RN, ENPP1, DDX51, GGA2, ARNT2, SEZ6L, ITPK1, UBA6, NIN, LGALS9, TFAP2C, AKR1C2, LLGL1, HLA-DQA1, AKAP5, KIT, N4BP2L2, REEP2, C4BPA, IL22, ART1, EFNB1, ZNF236,
ARSL, VAMP2, ATP8A1, RPL23AP32, NPC1, ITGB3, APBB2, GOSR2, AURKA, DPYSL4, ABL2, DMPK, CXCR2, ELAC1, HUWE1, ATP2C2, FUT6, TMPRSS4, MPZ, ING2, PITX1, FAXDC2, TRAF4, COL2A1

Decreased expression (96):
- EYA4 (EYA transcriptional coactivator and phosphatase 4)
- CDKL3 (cyclin dependent kinase like 3)
- H3C11 (H3 clustered histone 11)
- ALG12 (ALG12 alpha-1,6-mannosyltransferase)
- MTERF4 (mitochondrial transcription termination factor 4)
- KLF2 (KLF transcription factor 2)
- GPR27 (G protein-coupled receptor 27)
- SLC5A5 (solute carrier family 5 member 5)
- BDKRB1 (bradykinin receptor B1)
- DDX6 (DEAD-box helicase 6)
- SLC18A2 (solute carrier family 18 member A2)
- LHPP (phospholysine phosphohistidine inorganic pyrophosphate phosphatase)
- OCA2 (OCA2 melanosomal transmembrane protein)
- ORAI3 (ORAI calcium release-activated calcium modulator 3)
- CA9 (carbonic anhydrase 9)
- MGP (matrix Gla protein)
- FRMPD1 (FERM and PDZ domain containing 1)
- IFIT3 (interferon induced protein with tetratricopeptide repeats 3)
- DDN (dendrin)
- AFAP1 (actin filament associated protein 1)
- TBKBP1 (TBK1 binding protein 1)
- FANCF (FA complementation group F)
- CCNO (cyclin O)
- LINC00597 (long independently transcribed non-coding RNA 597)
- FRMD8 (FERM domain containing 8)
- KRT20 (keratin 20)
- GPNMB (glycoprotein nmb)
- CNNM1 (cyclin and CBS domain divalent metal cation transport mediator 1)
- STAG3 (STAG3 cohesin complex component)
- GEMIN8 (gem nuclear organelle associated protein 8)
- MRPL41 (mitochondrial ribosomal protein L41)
- ARL15 (ARF like GTPase 15)
- SKIL (SKI like proto-oncogene)
- LINC00472 (long independently transcribed non-coding RNA 472)
- CCP110 (centriolar coiled-coil protein 110)
- CASP5 (caspase 5)
- ZFP30 (ZFP30 zinc finger protein)
- SCN1B (sodium voltage-gated channel beta subunit 1)
- NUP62CL (nucleoporin 62 C-terminal like)
- AMT (aminomethyltransferase)
- GID4 (GID complex subunit 4 homolog)
- MTSS2 (MTSS I-BAR domain containing 2)
- FAM110B (family with sequence similarity 110 member B)
- OLFM4 (olfactomedin 4)
- NFIX (nuclear factor I X)
- TUBA4B (tubulin alpha 4b)
- PCDH12 (protocadherin 12)
- ALS2CL (ALS2 C-terminal like)
- GLS2 (glutaminase 2)
- NTF3 (neurotrophin 3)
- POLL (DNA polymerase lambda)
- IFT54 (intraflagellar transport 54)
- ARL14 (ARF like GTPase 14)
- CNN1 (calponin 1)
- NDRG4 (NDRG family member 4)
- HOXA1 (homeobox A1)
- ATF7IP2 (activating transcription factor 7 interacting protein 2)
- C9orf40 (chromosome 9 open reading frame 40)
- TM6SF1 (transmembrane 6 superfamily member 1)
- PRSS8 (serine protease 8)
- NEUROD1 (neuronal differentiation 1)
- ARMCX2 (armadillo repeat containing X-linked 2)
- TUBB2B (tubulin beta 2B class IIb)
- ZSCAN2 (zinc finger and SCAN domain containing 2)
- IL7 (interleukin 7)
- CXCL3 (C-X-C motif chemokine ligand 3)
- ZNF528 (zinc finger protein 528)
- CYSLTR1 (cysteinyl leukotriene receptor 1)
- ENTPD3 (ectonucleoside triphosphate diphosphohydrolase 3)
- PDK4 (pyruvate dehydrogenase kinase 4)
- SKI (SKI proto-oncogene)
- A4GALT (alpha 1,4-galactosyltransferase (P1PK blood group))
- GTF2I (general transcription factor IIi)
- TNFRSF8 (TNF receptor superfamily member 8)
- EN1 (engrailed homeobox 1)
- AOC2 (amine oxidase copper containing 2)
- ELSPBP1 (epididymal sperm binding protein 1)
- LY96 (lymphocyte antigen 96)
- RELB (RELB proto-oncogene, NF-kB subunit)
- CPNE7 (copine 7)
- RIBC2 (RIB43A domain with coiled-coils 2)
- KIFC1 (kinesin family member C1)
- MYOZ3 (myozenin 3)
- PARM1 (prostate androgen-regulated mucin-like protein 1)
- RSPH14 (radial spoke head 14 homolog)
- SLC4A8 (solute carrier family 4 member 8)
- ABCA11P (ATP binding cassette subfamily A member 11, pseudogene)
- NAALAD2 (N-acetylated alpha-linked acidic dipeptidase 2)
- BMERB1 (bMERB domain containing 1)
- MDFI (MyoD family inhibitor)
- CYP7B1 (cytochrome P450 family 7 subfamily B member 1)
- H2BC11 (H2B clustered histone 11)
- IL6 (interleukin 6)
- TMA16 (translation machinery associated 16 homolog)
- R3HCC1L (R3H domain and coiled-coil containing 1 like)
- NME5 (NME/NM23 family member 5)
